Organism: Homo sapiens
Source: CM4AI KOLF21J CRISPRi Gene Perturbation Atlas, Harmonizome

Up-regulated genes (300):
ABCA9, ABCD2, ABHD1, ACOT1, ACOX2, ACSBG2, ACTL10, ADAD2, ADGRD2, ADPRH, ADRA2A, ADRB3, AGBL4, ALDH1L1, ANGPTL4, ANKRD30B, AOC1, APLNR, ARHGEF15, ARMC12, ARMCX4, ASIC3, ATCAY, ATG10, ATG4A,
AZU1, BCL2L15, BCL7C, BDKRB1, BDKRB2, BIN2, BTK, BTN1A1, BTNL9, C15orf62, C20orf204, C22orf23, C2CD4A, CA1, CACNA2D4, CALCA, CASQ1, CCDC17, CCDC27, CCL15, CCL5, CCM2L, CCNB3, CCR9, CCZ1B,
CDH15, CFAP47, CFAP97D1, CHDH, CHMP7, CHTF8, CIART, CLDN9, CLIC4, CNR1, COL6A6, COX6A2, COX7B2, COX8C, CPO, CR1, CROT, CSNK2A3, CTC1, CYC1, CYP3A4, DCLK3, DEFB131B, DMRT1, DNAAF3,
DNAH8, DNAJC5G, DOCK8, DRC5, EEF2, ELN, EMID1, EMILIN3, EPO, EPOP, EVI5L, EVL, F2, F2RL3, FABP12, FAM161B, FAM222A, FANK1, FBXO32, FCGR2A, FFAR4, FGL2, FIBCD1, FOXN4, FSD2,
FUT3, FZD4, G3BP1, GABRR3, GALNT12, GALNT7, GAPDHS, GATB, GBA3, GCFC2, GCKR, GDF9, GDPD3, GFAP, GGN, GJC2, GMNC, GOSR1, GPAT2, GPR183, GPR26, GPR35, GPX2, GRK6, GSTT2,
GTF2A1L, GTF3C4, GZMM, HBS1L, HES3, HIGD1A, HIGD1C, HIPK4, HNF1B, HORMAD2, HRH4, HSD3B7, HSPB6, IFIH1, IFIT2, IGSF6, IL13, IL5RA, IMPG2, INSYN1, ITGA6, KCNJ15, KCNK10, KCNK3, KCNK4,
KLF2, KLF5, KLK12, LIF, LMNTD1, LMOD3, LOC122539214, LOC124900192, LRAT, LRR1, LRRC71, LSMEM2, LYL1, MGA, MIS12, MISFA, MOV10L1, MROH7, MS4A3, MSX1, MUC20, MUC22, MYOM3, NAT16, NEDD4,
NKD2, NLRP1, NLRP14, NLRP3, NOG, NPAS3, NPNT, NRG2, NRG4, NSMF, NTN5, NTSR2, NUTM2A, NXPE1, NXPH4, ODAD1, OLFML1, OPRK1, OR2A42, OVCH2, OXTR, PADI4, PAX7, PBX2, PCDHB10,
PCDHGA11, PCDHGB2, PCDHGB3, PDE6C, PDILT, PDK1, PECAM1, PGRMC2, PITX3, PLAAT4, POT1, POU2F3, PPIC, PPP1R3C, PPY, PRRT1, PSKH2, PSME4, PSTPIP1, PTGDR, PTH1R, PTK7, R3HDML, RAB7B, RASGRP2,
RDH14, RHBG, ROBO4, RPA4, RPS9, RRAD, RRH, RRM2, RRP1, RSPH6A, SCNN1D, SERPINE1, SLC46A3, SLC4A3, SLC6A1, SLC6A17, SLC9B1, SLCO1C1, SLX1A, SMARCAL1, SOX30, SPAAR, SPATC1, SPDYE17, SPDYE2B,
SPDYE6, SPEF1, SPMAP1, SPTBN1, STX8, STYXL2, SUPT6H, SURF1, SYT15B, SYTL5, TAS2R31, TAS2R8, TCP11, TCP11L2, TEKT3, TEKT5, TEX101, TF, TGM1, TINAGL1, TLR7, TMED10, TMEM161A, TMEM175, TMEM176B,
TMEM235, TMEM278, TMIGD2, TMPRSS15, TPPP3, TRPC7, TRPT1, TRPV2, TUBGCP3, ULBP3, UQCC4, USP42, VARS1, WDR18, WFDC9, XG, XPOT, YAF2, ZBTB26, ZFP36, ZFP92, ZFYVE19, ZNF165, ZNF723, ZNF835

Silenced gene: CCDC74B
